# CRCGN016_MCF10A.TP53.M_24H:O15

Organism: Homo sapiens
Source: Harmonizome dataset Carcinogenome Chemical Perturbation Carcinogenicity Signatures
Set type: small molecule perturbation
Association: gene-small molecule perturbation associations by differential expression of gene following small molecule perturbation
Measurement: gene expression by L1000 assay

progesterone 10.74 um perturbation at 24 h in MCF10A.TP53.M (Carcinogenome)

Increased expression (1000):
ST6GALNAC2, CCDC92, WIF1, CXCL2, FGFR4, NOL3, WFS1, IL1B, CADM1, IDE, FHL2, LGMN, FKBP14, COMP, LCE2B, TOMM34, VEGFD, ANKRD37, MEF2C, CCL27, DYNC1I1, VGLL4, DNAH7, KIF13B, PTGS2,
MYH7B, SH2D2A, CLEC4E, ASGR1, IKZF2, TLR4, FGF20, APOA2, PRAMEF12, ONECUT2, CDSN, BMP6, VIPR2, MELTF, SSX3, C4BPA, AHSG, ST3GAL5, BMP8B, EFR3B, GFOD1, PRRG3, HBA1, SREK1IP1, KANSL3,
FRAS1, DEFB126, PRH1-TAS2R14, B9D1, KCNE1, PDE11A, RELN, ITGAX, DLX5, KRT38, DRC9, DKK2, EDEM1, LGALS12, NMUR1, ADCYAP1R1, GRM2, KRTAP2-3, POM121L2, KLRC1, NEUROD2, CXCR4, MYH13, E2F2, DLX6,
OSBPL7, HSD17B3, RGSL1, ADAMTS6, CPLANE2, SSX2, OMD, PARD6B, MYOC, TMEM143, MEFV, ZIC4, ZNF816, CACNG1, ABHD6, ACAA1, KLRC3, CA6, IL1A, SPATA17, OR5I1, HAVCR1, FPR2, CHRNA9, USP7,
SPATA31A3, ITIH2, PFKFB4, LRRC61, DNAI7, TYR, KRT33B, DCT, POU3F4, PDZD7, PAX6, SGCG, TEC, RGS9BP, EPN2, CLEC5A, OPRPN, KIR3DL2, NME5, DNAH3, MYOZ3, STAP2, DCHS2, PROP1, ABHD14A,
MMP27, TMEM101, APOH, B4GALNT1, CLXN, ZNF536, NTSR2, KCNA5, TAAR2, P2RY6, KCNJ9, DNASE1L2, PLAAT1, RAB21, KPLCE, RSPH6A, SERPIND1, PCDHA2, SLC1A4, DRC3, LRRC36, MAGEC1, MAFK, ZBBX, PFKFB1,
RAPSN, SEMA4F, AMPD1, MKRN3, KRT35, AMELY, MPIG6B, GNAI1, TNFRSF9, SPANXA1, ZP2, SLC16A10, MANSC1, CEP41, CST8, GGTLC1, EPPIN, CNTN6, OR10H1, PLCB1, WDR91, GAD1, MCTP1, BTN1A1, CDH20,
PHEX, FCAR, CCL1, RASA3, GNAT2, CFAP43, NCR1, SCD5, CA5A, ALX4, RRH, ZNF548, BFSP1, DKK4, VCPIP1, LHCGR, DNAH17, SGCA, DAPK1, SOX30, FGF8, ADGRE3, CLUL1, KRTAP1-3, DUSP4,
PLEKHG5, GPER1, BCL2L14, GAST, SYCP1, QPCTL, TSHR, ENTREP1, LHX6, ZFP91, SLC16A4, FOXA2, PSG11, IL21, OR2B6, LHX3, DOCK5, POU4F2, CACNG2, SHOX, CRHR2, GNG13, OR1D4, IREB2, KRT2,
IKBKE, LOC124907012, TDRKH, RNASE12, NAA11, PGR, WRNIP1, TBPL1, UBQLN2, EFCAB6, LNPEP, TRHR, UPK3A, HRC, SYNGAP1, NYX, ASIC1, RNLS, NEU3, SIPA1L1, RLN2, PTGDR2, CAV3, IL12RB2, PTPRN2,
CLDN14, PGLYRP4, CFAP74, KCNQ4, PAX7, POM121, CFAP45, FGF22, SEMA7A, TAS2R8, JHY, CNTN5, HKDC1, ASB4, HTR1F, UNC93A, CPED1, HOXA2, ATP7A, GPR68, CCKAR, SCARF1, SPANXB1, ATP8A2, MYO3A,
CTNNA3, CFAP46, NSUN7, RNASE4, TRIM5, ZAP70, PIGZ, ASGR2, MYCT1, MAGEC3, CHRNG, CT55, ABCG1, IL22, VWA7, CRB1, GPR25, PCDHB8, TPK1, TEX13A, CRYGA, MMP25, GSTA3, OR10H3, ZNF639,
PKLR, PRLR, CYP27A1, BRS3, GPR50, DTNB, HIF1A, TACR3, SSTR5, CMKLR1, GP5, WDR25, VEGFC, ADPRH, SYNC, DNAI4, TMC7, PGPEP1, SPINT4, HYI, KRT85, ERN1, KIR3DL1, NPY4R2, OR51E2,
MFAP3L, CCL16, WDTC1, CCDC30, CNTNAP3B, CIDEA, MAP3K19, CLDN17, CA5B, TULP4, CCDC40, STEAP1B, GAGE1, TMEM74B, KCNJ12, CXCL3, SPAG4, LHX5, HEYL, GJC2, ADAM20, HMGA2, LIM2, AOC2, ACSBG1,
ITGA2, RASGRF1, IL5RA, DNAH9, ZMYND10, GMFG, LOC124906741, TREX2, CACNA1S, GBX2, SARDH, NUDT6, PDE6A, PDE7B, MCTP2, DDO, GABRQ, TF, ANKMY1, HYDIN, ENTPD3, PTHLH, SSX4B, KCNJ15, TMOD2,
OR12D3, RUNX2, PECR, SLC25A30, F7, B3GAT1, IL24, DIPK2B, KDELR3, EYA3, TAS2R13, SLC6A11, KNL1, FSHB, CCDC57, ATP6V0A1, SERPINC1, SIGLEC5, TMEM140, NFATC1, MSI1, ZNF280B, OR2J3, ODAD2, TNFRSF8,
TVP23B, LY6G5C, EDDM3B, CHRNA4, SSTR1, RANBP6, OMP, DRD4, DGKG, B3GALT5, ZHX2, ZNF157, WNT7B, DUSP28, AMHR2, P2RX6, NPC1L1, ST8SIA4, TM4SF1, APOL5, CPPED1, ATG10, IL19, CCT8L2, PRR7,
TCP10L, NUDT19, EREG, KCNJ10, CYLC2, ADAMTS20, GMIP, PCDHB1, ALPK3, RGL4, RAG1, OR1F1, PMFBP1, AGTR2, P2RY1, SPA17, MGAM2, ZFR2, FN3K, GPR45, CNTFR, NRP2, CHRM4, CDON, GRIK4,
NEUROG1, TLR6, STK10, ACOX1, PKD2L1, ARID5B, HTR1B, DNAH6, NEK11, KRT3, GHRHR, TOM1L2, APOBEC2, BTG4, AQP1, LYRM1, MTMR10, PI15, SLCO5A1, BCL2L10, GK2, TAS2R3, AKAP3, PCNX4, APOBEC3F,
LAG3, CCDC170, RYR2, SRC, INSL6, KLF15, CLSTN2, DNAAF11, PLA2R1, ERC1, TSHB, PDCD1LG2, ATF7, OPN1SW, IFNW1, ATXN3L, UFL1, SSX1, MTNR1A, TGFA, ZNF221, DERA, KBTBD2, NMBR, MAGEB3,
IL9R, KLHL29, KIR2DL4, CBARP, FAM169A, ATXN7L1, TRPM8, FCGR3B, OR2B2, OR2S2, TAS2R4, LOC124900193, IL10, SPICE1, ZNF280A, CRLF2, SMR3A, DIO2, AGBL2, FAM110A, CASQ1, PLSCR2, ZNF385D, TRIM49B, MIMS2,
PRDM5, CEND1, GSTCD, WNT11, SPAG8, GNRH2, BMP4, SNAP25, OR7A10, ACBD4, LYRM9, CLCN2, CRYBA4, TPSG1, LMO1, SPAG6, SAMD14, IL36A, POPDC2, IGSF1, GNAZ, SSX5, CLDN18, TBX4, HERC3,
PTPRT, STON1-GTF2A1L, HCN4, MEPE, ZPBP, DCAKD, GRM1, GPR39, PPARA, USH1C, FBXO24, OPN1MW3, ZNF839, PSORS1C2, PIWIL2, RXFP3, SETBP1, GUCY1A2, HDAC11, PPP1R9B, AMOT, HLF, IL20RA, SOX9, CACNA1B,
PRDM10, AMBP, GNRHR, KDM5A, OR10H2, ALDH1A1, MLANA, LMF1, IL1R2, LOC100996750, CHRNB3, DDX42, GPR173, BBS9, CTAGE1, AGO4, IL25, WDR4, INO80D, LRIT1, CD8B, MLLT1, ANG, RIMS1, CA8,
EDA2R, TMEM40, CD5, ZBTB33, KLRG1, TMEM231, NOL10, EPB41L5, CTNND2, SMCP, ACRV1, AGR2, GTPBP10, COLEC10, GPRC5D, GLRA1, PPEF2, SCN11A, TAF7, GALR3, PRDM16, SOX17, XYLB, KRTAP1-1, PAPOLB,
TCTN2, ASPSCR1, ADGRB2, BPNT1, DCAF4, RAB40B, CDX4, APOB, CA3, SSTR4, SERPINA6, CANT1, DDX4, ZNF549, ZNF365, PXDNL, DRP2, MACO1, SIGLEC9, PRDM9, CORIN, OR7E24, RAB36, CCDC33, ESR1,
ATP1B4, OLAH, CGREF1, OR1E2, CXCL5, SLC66A3, MRLN, INSL3, TPSAB1, OR1E1, ANKH, G6PC2, FSCN2, COLQ, RCVRN, CASP6, JMJD7, IFT70A, HDAC4, OR11A1, SLC30A10, KCNA10, NID2, CCDC177, HCN2,
CPB2, KIF25, SPTLC3, GPX5, CXCR2, CALCRL, MTMR7, BCL10, CHRM5, NEUROG2, GAN, DIAPH3, PGK2, PTGIR, TTC21B, PCSK2, GRM6, TUBA4B, PRKACG, TBXT, MSTN, TFPI, BTN2A2, FASLG, RNF17,
HS6ST1, FBXW10B, KHDC1L, IL23A, ZNF124, GALR2, GABRG3, RGS14, MYEF2, OR3A1, HYAL4, BPY2B, TIGD6, RAD51B, NRG1, LINC02210-CRHR1, LOC100996709, S1PR5, CDKL5, GTF2B, GZMH, OVOL3, HPGDS, GPR3, DNAJC22,
LMTK2, HAND2, IFNA7, SLITRK2, CEP170, CDK17, HAS2, ACOXL, CYP2W1, TRIM46, RFX3, MAMLD1, PADI2, SLC5A7, KIR3DL3, CNGA3, TEX13B, USP29, PIGU, KCND1, HOXD12, NGB, SLC15A1, DYRK3, GRM4,
BICC1, PRKCH, TFAP2B, GJD2, PDYN, LORICRIN, MTNR1B, SLC1A7, IFNA5, ANKS1B, HSD17B2, HOXB8, OR1G1, NTN3, LIPC, KCNA1, HNF1A, ENPP1, BCO1, WNT16, SLCO1A2, ASCL3, ADGRB1, EPB41L4A, LCN1,
OBSCN, RBMXL2, EHHADH, KRT37, TP53AIP1, MAP1LC3C, MTSS2, EFCC1, SMPX, CUEDC1, UCMA, CELSR1, LOC124905743, PLA2G6, SLC26A1, S1PR2, SH3TC2, NEUROG3, APOM, ZNF747, AFF2, GDAP2, NECTIN1, SSTR3, PKIG,
TSGA10, PAQR3, FPR1, OR52A1, TFDP3, FOXJ1, ZKSCAN8, RDH8, HTR3B, TULP2, PDK3, CETN1, SZT2, IL33, ST8SIA5, CHRNE, ADGRG3, ADAM8, OR2W1, FNDC3B, HBB, GMEB1, GNGT2, TTC39A, AMBN,
SERPINA1, FOXC2, MAGEB1, RFX1, C5AR2, LHX2, ADAM21, ADAM30, AKR1C3, HRH4, STC1, SQOR, CHRNA10, MATN1, ZNF780B, GJA9, VAX2, CHRNA3, ADAM7, TBCEL, SLAMF7, PCDHB13, PLA2G2F, TUT1, KRT12,
SEMA4G, GABRB2, UPK1B, PAX3, OXCT2, PRLH, SAGE1, ARB2A, GJA5, PACC1, FAM8A1, DNALI1, EMC10, BEGAIN, BEAN1, GP6, CHRNB4, TNIK, ATAD5, KMT2D, SLC5A4, FAM124B, P2RX7, MAB21L4, B3GNT4,
SYNGR4, RPAIN, KCNJ14, TAS2R16, CNTN2, CDH22, MYH1, C4BPB, ABCA3, AMH, HOXA4, ZNF528, TBX1, SCN8A, H1-1, GATA3, LGALS13, IL33R, TMPRSS15, LOC107987479, ABCA1, DDN, KCNC3, PAX4, OR10C1,
TRPV4, CCL24, MC3R, WNT3, MAGEB4, MS4A5, VPS50, TRIM49D2, TNIP3, SGCD, BARX2, GPR31, SMPD3, FAT1, CCNO, MCC, CCDC144A, ANGPTL7, CPNE2, LYZL6, ACLY, SLC2A4, NEU2, MAN2B2, ADGB,
CCDC25, GCM2, NDUFAF5, CCR8, LYN, SLC39A9, ALLC, ERCC6, YPEL1, LOC128966601, IFT140, SPMAP2, STAMBP, PYGM, NEUROD4, PSMD11, TECPR2, CD38, CCDC82, CD244, PSPN, LRRC3, AIRE, EFHC2, SEMA6B,
ARHGAP26, PHAF1, KERA, SSUH2, ZSCAN2, SPATA31C1, MLPH, HTR7, TPO, SCN10A, IL12B, CNKSR2, C2CD2, SYNPO2L, TSBP1, FAM13C, RASA2, ANKRD34C, GAS2, ATL2, RNF128, GUCY2D, CLCC1, GUCY2F, PPIL2,
SERF1A, PADI3, RAD51D, SLC14A2, PLAUR, CSNK1E, NCR2, LGALS14, CACNA1A, PRKCE, CBL, GZMB, PER2, MYL3, SNAP91, COQ8B, CEP131, LY75-CD302, PLA2G2E, MS4A2, NEDD4, H2BC15, GRPR, AGFG2, TMEM156

Decreased expression (251):
PSMG1, GRWD1, MSMO1, WASHC4, ANKRD10, CDK4, CD81, LDHD, NT5DC2, NSDHL, DNM1L, PSRC1, APEX1, DDIT4, TSC22D3, NLRP4, CYP51A1, ADRB2, SH3D19, GOLT1A, HSD17B7, NFKBIA, HSD17B10, COG2, FIS1,
DNAJC7, MRPS2, MYBL2, GFUS, DLST, ATP5MC3, TLK2, ATP5F1B, PRPF19, PARP2, NDUFS2, TARBP1, MRPL4, ZDHHC6, DCTD, PLK1, HACD3, HMGCS1, NBPF19, NUSAP1, RSRC1, ETFB, CCNB2, PGAM4, SLC1A5,
FLNA, PSMD8, RUSC1, PLA2G2A, OXA1L, CS, PACSIN2, LETMD1, MSL1, HRAS, KAT5, FIBP, SUPT16H, DDX50, FPGS, SLC7A5, HEATR1, MRPS16, EGLN2, TBC1D10C, CDKN1B, RPIA, AP2S1, MCM3, ARFIP2,
RCE1, EMD, IARS2, LAP3, IDI1, CAPNS1, TRIM28, RPP40, POLR2I, C2CD5, RBM42, LHFPL6, UQCRFS1, HSPD1, MDH1, DNAJC15, RNF167, NRBP1, RPS6KA4, EXOSC8, ARF5, MRPL15, SMARCD2, ERP29, NUP85,
CDC20, IARS1, AAMP, CD320, SPG7, NDUFV1, SNX2, PRMT1, CARM1, IMMT, PRKAG1, PPRC1, PPP2R1A, ZNF146, ADSS2, ERCC3, GOLGA8A, ZYX, TIMM10, ANXA2, CXCL13, IPO4, NBPF10, TKT, DYNLT3,
PRMT5, SLC4A1, STOML2, LIMA1, MRPS31, INTS14, MRPL35, AKAP11, RHCG, TBC1D10B, GNB2, NFIL3, SCAP, TOMM40, YME1L1, ATF4, XPO1, DDX39B, ANAPC1, ACO2, METTL17, CSK, CES2, TIMM44, SREBF2,
TNS2, CIAPIN1, XRCC6, NOL9, STUB1, PARP1, BLVRB, LOC112694756, CHMP1A, TRAPPC3, RHOA, UBE2S, ARL2BP, HSPBP1, RCOR3, SPAG7, FUS, UFM1, NDUFA9, S100A8, KAT2A, VPS51, GADD45B, UQCRC1, MRPL24,
YIF1A, CCNI, CCT4, ILK, MRPL16, IDH1, BANK1, DSTN, MTCH2, RAD23B, SGK1, EZH2, CCDC86, ISOC2, BCS1L, HSPB1, MAIP1, KIF14, RETREG1, PHACTR4, C1QBP, KARS1, PSMD6, GSTP1, IRS2,
RPA3, ABCF3, MRPL12, COG7, SSRP1, YY1AP1, TRIP6, PSMD3, CTDNEP1, RBM39, PFN1, NFYB, PRR15L, PRKCD, NUDT15, UBE2M, S100A14, DHCR7, QTRT1, EPHA1, SUPT5H, NCAPG2, RNF130, GGNBP2, SHMT2,
FASTKD5, GET3, FKBP5, ESD, NPIPB5, BLTP2, RAD51C, NABP2, RPL3, PA2G4, RND3, WASF1, CIAO2B, DSG2, PIEZO1, SYMPK, HAX1, PABPN1, CLNS1A, NPM3, RBM23, LOC102724594, RNF220, SLC3A2, PSMC4,
MRPL39
